Set: CPC012 HA1E 6H-stock2s-84516-10.0
Species: Homo sapiens
Database: Enrichr library LINCS L1000 Chem Pert
Set type: genes differentially expressed after treatment with a drug or compound
Resource: https://clue.io/

Up-regulated or higher (81):
- AARS1 (alanyl-tRNA synthetase 1)
- ABI2 (abl interactor 2)
- ADGRG1 (adhesion G protein-coupled receptor G1)
- ALG12 (ALG12 alpha-1,6-mannosyltransferase)
- ANO10 (anoctamin 10)
- AP1S1 (adaptor related protein complex 1 subunit sigma 1)
- APOE (apolipoprotein E)
- ATXN10 (ataxin 10)
- BAG3 (BAG cochaperone 3)
- BCAR3 (BCAR3 adaptor protein, NSP family member)
- CAPRIN1 (cell cycle associated protein 1)
- CCND2 (cyclin D2)
- CDKL3 (cyclin dependent kinase like 3)
- CEP76 (centrosomal protein 76)
- CHAC1 (ChaC glutathione specific gamma-glutamylcyclotransferase 1)
- CPD (carboxypeptidase D)
- CSK (C-terminal Src kinase)
- CXCR4 (C-X-C motif chemokine receptor 4)
- CYCS (cytochrome c, somatic)
- DCAF11 (DDB1 and CUL4 associated factor 11)
- DEFB1 (defensin beta 1)
- EI24 (EI24 autophagy associated transmembrane protein)
- ERO1A (endoplasmic reticulum oxidoreductase 1 alpha)
- GABPB1 (GA binding protein transcription factor subunit beta 1)
- H2BC8 (H2B clustered histone 8)
- HAVCR1 (hepatitis A virus cellular receptor 1)
- HTR3A (5-hydroxytryptamine receptor 3A)
- HUNK (hormonally up-regulated Neu-associated kinase)
- HUS1 (HUS1 checkpoint clamp component)
- IDUA (alpha-L-iduronidase)
- IGHM (immunoglobulin heavy constant mu)
- IGHMBP2 (immunoglobulin mu DNA binding protein 2)
- INTS9 (integrator complex subunit 9)
- IPO7 (importin 7)
- JMJD7 (jumonji domain containing 7)
- KCNMA1 (potassium calcium-activated channel subfamily M alpha 1)
- KIF22 (kinesin family member 22)
- LEPR (leptin receptor)
- LMO4 (LIM domain only 4)
- LOC145678
- MAP2K2 (mitogen-activated protein kinase kinase 2)
- MEIS3P1 (Meis homeobox 3 pseudogene 1)
- MPZL1 (myelin protein zero like 1)
- MTMR7 (myotubularin related protein 7)
- NCR1 (natural cytotoxicity triggering receptor 1)
- NCR3 (natural cytotoxicity triggering receptor 3)
- NPAS1 (neuronal PAS domain protein 1)
- NPRL3 (NPR3 like, GATOR1 complex subunit)
- NRXN2 (neurexin 2)
- NTRK2 (neurotrophic receptor tyrosine kinase 2)
- PATJ (PATJ crumbs cell polarity complex component)
- PGAM1 (phosphoglycerate mutase 1)
- PHKA1 (phosphorylase kinase regulatory subunit alpha 1)
- POLR2I (RNA polymerase II subunit I)
- PPP1CA (protein phosphatase 1 catalytic subunit alpha)
- PRKX (protein kinase cAMP-dependent X-linked catalytic subunit)
- PSMD10 (proteasome 26S subunit, non-ATPase 10)
- PTPRC (protein tyrosine phosphatase receptor type C)
- RASGRP2 (RAS guanyl releasing protein 2)
- RFC5 (replication factor C subunit 5)
- RPS6KB1 (ribosomal protein S6 kinase B1)
- SOS2 (SOS Ras/Rho guanine nucleotide exchange factor 2)
- TANK (TRAF family member associated NFKB activator)
- TAPBPL (TAP binding protein like)
- TAX1BP1 (Tax1 binding protein 1)
- TBC1D1 (TBC1 domain family member 1)
- TBC1D9B (TBC1 domain family member 9B)
- TCF12 (transcription factor 12)
- TCP10L (t-complex 10 like)
- TGM1 (transglutaminase 1)
- TMEM50A (transmembrane protein 50A)
- UBR7 (ubiquitin protein ligase E3 component n-recognin 7)
- USP15 (ubiquitin specific peptidase 15)
- WASHC3 (WASH complex subunit 3)
- WNT7A (Wnt family member 7A)
- WSB2 (WD repeat and SOCS box containing 2)
- ZKSCAN4 (zinc finger with KRAB and SCAN domains 4)
- ZKSCAN5 (zinc finger with KRAB and SCAN domains 5)
- ZNF355P (zinc finger protein 355, pseudogene)
- ZNF821 (zinc finger protein 821)
- ZNF83 (zinc finger protein 83)

Down-regulated or lower (42):
HADHB, KXD1, CLDN7, ADH7, CD6, EIF2S2, SPR, AICDA, ADCY2, FPGS, DDR1, LDB3, ESS2, GPAA1, CPLANE1, CACNB1, BMP7, ESR1, ASGR2, CEP85, CPS1, CPS1-IT1, BTC, CSRP1, CDH4,
C5, OPLAH, YJU2, CD7, CHPF2, RFC2, SEC22B, ATG3, APRT, ASAP3, DDX17, DYRK1B, CCN2, ADAMTS2, EPS8L2, ESRRA, ACYP2
